ZC3H12A
Homo sapiens, Harmonizome dataset LINCS L1000 CMAP CRISPR Knockout Consensus Signatures

zinc finger CCCH-type containing 12A. ZC3H12A is an MCP1 (CCL2; MIM 158105)-induced protein that acts as a transcriptional activator and causes cell death of cardiomyocytes, possibly via induction of genes associated with apoptosis.[supplied by OMIM, Mar 2008] (NCBI Entrez Gene Database, 80149)

Link: https://ncbi.nlm.nih.gov/gene/80149
Set type: gene perturbation
Association: gene-gene associations by differential expression of gene A following perturbation of gene B
Measurement: gene expression by L1000 assay

Increased expression (250):
LTF CA2 SERPINB1 CHP1 TNNC1 AMDHD2 ABLIM1 ASPH PTK2 S100A10 TPM4 TM4SF1 POLR2I PDZK1 PITX1 IFRD2 ALDH3A1 TFF1 CXCL12 TRIP6 PLP1 AKR1B10 CX3CR1 CXCL5 SLC4A4
HSPB8 KHDRBS3 ACTA1 EFEMP1 CRYAB SORBS1 FHL1 RBPMS FABP7 KIF5C MAP7 MYBPC1 YBX3 MYOT NPM1 TPD52L1 SNCA PDE8B BAALC C3 SPRR3 TTN AP1S2 POSTN PLS3
MYL2 MDFIC ATP5F1C HACD1 SERPINB2 PITPNC1 SYNE3 IFITM3 ARPC1A IGFBP6 CD59 IL32 DLD PDE4B ADAMTS5 TFPI KRT19 MYL6B DHRS3 ALDH1A1 VLDLR GPX1 GNA13 IRF8 RNF128
ME2 CD200 TCL1A CSRP3 ATF3 S100A7 DUSP1 SLN GFPT2 FMO2 TIMP4 PNMA2 FABP5 GABRP THBS4 ADAM28 MYL1 CDO1 BAG2 MB HTR2B AK1 SELENOT GSTA4 MYOZ2
TOX ANXA2P2 RBKS GDI2 PAM SNHG14 CCT4 CDC123 THBD ZDHHC6 SFRP1 SMAGP RIDA ABCA8 SERPINB9 CD69 BTF3P11 CHMP2B B9D1 CD14 SLC35G2 EGR1 CST3 PRKCH RGS5
ID3 GAA COX6A2 RSL24D1 MYH2 ADA SUPT3H POLDIP2 HSBP1 MET CREM NEBL P2RY14 TLR4 ACTN2 SET CAPNS1 ADH1B TPBG RRP12 RMND1 SERPINA3 CXCL8 MRPS16 PDK4
BTG2 EGR3 NMD3 ELP5 UGT2A3 GRB14 SNRPB GDPD5 KLHL41 DCHS1 GBP2 F3 AOX1 FLNB SERPINB4 GET3 MORC4 YIPF5 RUVBL2 VAMP5 SNX24 SALL1 CA3 BIN1 ENPEP
NHP2 IMPDH2 CLTB GPR183 RGS13 ISG20 TNNT1 C1RL PROCR NINJ1 MAL F2RL1 HHEX GATA3 AGT CNBP ARL14 PMP2 SERPINB8 AZGP1 ATP1A2 NRCAM COQ8A RELB CLU
TCEAL2 MAFF TFF2 CIAO2B STON1 PTPRG LY6D SEMA3B PSAP TMEM176A SYNPO2L TMPRSS11E HAUS4 GAB2 SVIL ACSS3 RRAS MYOF SLC16A4 RPL14 AXL BCAP29 TPM2 ERAP2 CALB2
ETS2 TMEM14A IL1R2 NQO1 CCNA2 FOSL2 EIF3H NAMPT TRIM16 PODXL TCP1 CSTA PI3 NHERF1 RNF130 GRAMD1B GSTA1 GATM SRPX2 PELI2 MGAT4A REEP5 CAPRIN1 ABCB1 TMOD3

Decreased expression (249):
CASP10, IFI6, GLOD4, ISG15, IGFBP5, OLFM4, GAPDH, JCHAIN, NFATC3, USP7, DNAJA3, FGFR3, MX1, AQP3, RPS4Y1, DEGS1, ZNF586, RNASE1, SLC7A8, CEACAM6, CLC, GNA11, IFI27, AQP1, CASP2,
PDPK1, SEMA3C, TM9SF3, NXN, NFAT5, MCOLN1, KAZN, SIDT2, HGSNAT, AKR7A2, EIF1AY, CLGN, CD40, ATP5ME, LAPTM4B, PRG2, KDM5D, LITAF, RRBP1, ACP5, BRD4, EFNB2, TPD52, CD38, SRGN,
CREBBP, IFI44L, MAGEA3, KLHL21, GPNMB, BST2, NBPF10, SEPHS2, NDNF, CTDSPL, ZNF217, ATP8B1, ALCAM, CDC42EP3, PDXDC1, NEFH, GLS, CHI3L1, TATDN2, MRTFB, INAVA, SOCS1, FRZB, ALOX5, HAUS3,
TOB1, APOD, IFI44, AMIGO2, RNF144A, UBAP2, PHTF2, BBX, EIF5A, COL6A2, CTSK, P4HA1, OAS3, LY6E, BRD2, PPP3CA, CDK13, SPON2, TRIM14, ORC6, CXCL14, FKBP1B, MX2, G3BP2, GOLGA8A,
HELLS, SNX11, ARL4A, AFF1, SLC6A8, SMG7, DDHD2, SERINC5, TNFSF13B, MYH10, CYP1B1, PKD1P1, TXNIP, ELF4, SEMA4C, HOXC6, FBXW12, PENK, SEC31A, ABCC1, ENOPH1, CPOX, PRKAR1A, CROCCP2, TPP1,
NBR1, CFTR, HLA-DQA1, RNF167, CTSG, XAF1, HAUS2, SLIT2, LY75, HOXB2, SFTPB, COL6A1, THOC2, IFITM1, FAM111A, EPX, SH3BGRL, RAPSN, LEF1, DGS2, PBX3, SOAT1, TFAP2A, SLC25A14, CPT1A,
ISYNA1, MYO1D, BTK, GREM1, SLCO3A1, TMEM63A, JAG1, FCGR2B, IFIT1, RNASE3, SUCO, RAB5B, CYP27B1, SMARCC2, PHF20, CELF1, ADO, PDGFRA, PTK7, TGOLN2, CHKB, FAM120A, STK38, PTK2B, CEACAM5,
PLA2G4A, ATG4B, QPRT, ZMYND8, ACSL1, NCF2, ERI2, ADAR, TARP, PRSS21, NFIC, AZU1, DNM1L, YY1AP1, COX7B, ALOX15B, KPNA6, MZB1, SPAG16, GNPTAB, SCUBE2, YTHDF2, EIF5B, DMBT1, SLC30A1,
SETD1B, C7, SLC26A2, PCP4, BGN, WDTC1, SLC36A1, ZZEF1, MGRN1, SLBP, NID1, MAEA, PIEZO1, RSAD2, HOXD1, CCND1, SDC3, ATMIN, PLEKHM1, ZBTB7A, SLC75A1, DLX2, FGFR2, MNT, IL1R1,
OAS2, CYP2B6, COCH, LYPD1, STAG2, PUM1, SLC37A4, TNFRSF17, NEMP1, BRCA1, SELPLG, CCDC47, MAF, COX8A, DEFB1, FCGR3B, DEFA4, BACE1, ABCC5, CD46, PIM2, OTUD4, ZNF160, NUP210
